Gene list: Mouse muscle 70 days vs 720 days GDS4904 aging:84
Species: Mus musculus
Database: Enrichr library Aging Perturbations from GEO
Study: GDS4904
Set type: genes differentially expressed between older and younger samples
Resource: http://www.ncbi.nlm.nih.gov/geo/

Up-regulated or higher (290):
Rab6b, Slc29a1, Depdc7, Zfp932, Dcpp2, Cox18, Lcn2, Kcnab1, Htra4, Cd68, Nat1, Gbp6, Sorbs1, Pcp4l1, Tecr, Tekt1, Tagln, Vegfd, Egr1, Cry2, Zranb3, Igkv6-23, Rab40b, Ces2c, Cadm1,
Tecrl, Ankrd1, Timp1, Gdf5, Neto2, Cnksr1, Ucp3, Spint2, Dnase1, Micu2, Marveld2, Tceal7, Mib1, Aldh1a2, 5730409N24Rik, Stk26, Gm13889, Krtap8-1, Msantd5f10, Sdf2l1, Nmbr, Chia1, Aif1l, Uchl1, Fxyd6,
Ccndbp1, Lrmda, LOC100040645, Zfp593os, Csprs, Chrnb1, Alas2, Itpr1, Plekhh1, Tnfrsf12a, Trp63, Hectd2os, Krt85, Zfp960, Hdac4, Casp12, Hspa1b, Eda2r, Srp54b, Hmga2-ps1, Tnni1, Isg20, Armh4, Mrpl9, Abhd6,
Prl2c2, Myf6, Hook1, Gca, Gbp10, Myl9, Rasd2, Plekhb1, Cyfip2, Maged2, Mt2, Cyp1a1, AI593442, Grhl1, Tmem100, Sync, Mpeg1, Col7a1, Zdhhc23, Tmem181c-ps, Hspb8, Rhpn2, Pnpt1, Ociad2, Ccn1,
Col17a1, Mymx, Ampd3, Fos, Astx5, Irx3, Cilp, Ccl8, BC023105, Fam241b, Gadd45a, Spp1, Katnal2, Pisd-ps1, Cacng1, Snhg16, Mpzl3, Hspa1a, Gpat3, Lilrb4a, Slc24a2, Cuzd1, Sdccag8, Tmem53, Rras,
Cxcl10, Cdkn1a, Gprc5b, Zfp697, Xirp1, Klk1b26, LOC100045796, Pkp2, Smpdl3b, Gstm2, Lgals3, 5730419F03Rik, Dsp, Atp13a5, Atp6v1a, Lgmn, Krt25, Mamdc2, Miga1, Morn4, Anxa4, Aldh1a1, 2310058N22Rik, Igkv12-46, C130057M05Rik,
Tnfrsf23, 2810032G03Rik, Zfp600, Ppp1r14bl, Pgm5, Tlcd5, Lmod2, Perp, Hsd17b7, Abra, Fez1, Camk2b, Mustn1, Maob, Ttc9, Asb15, Slc15a2, Lmcd1, Bpgm, Hmgb1l, Sqstm1, Dkk3, Krt18, Gabarapl1, Tnnt2,
Gm2897, Slf1, Klk1b9, Ctxn3, Syt9, Psg28, Chd6, Myog, Lrrc2, P2ry6, Lrp11, Mss51, Rai14, Clca4a, Amy1, Fbxo32, Mt4, Mthfd2, Depp1, Atf3, Runx1, Slc15a5, Pln, Pisd-ps3, Acsl6,
Pde8a, Rab11fip5, Krt8, Nabp1, Serpina3n, H2ac23, Pde7a, Otud1, Hpgd, Mr1, Krt35, Socs3, Arrdc3, Ldlrad3, Sln, Myc, Nol3, Ifi27, Wnk3, Hlcs, Kcnf1, Kcnq5, Nek6, Rcan1, Gm13238, Htatip2,
Orm1, Serpinb1a, Lonrf1, Myl12a, Hba-a2, Hspb7, Mvp, Ftsj3, Hbb-b1, Manf, Chrna1, Sult1e1, Dnajb6, Snord47, A330023F24Rik, Fam174b, Rhobtb1, Aldh9a1, Gm15085, Ccdc136, Ppargc1a, Ccdc122, Ubxn8, Hbb-b2, Rgcc,
Tmsb15l, Cpne2, Ctss, Slc4a10, Lrrc52, Pdk4, Lce1c, Tubb6, Pdlim3, Stab2, As3mt, Musk, Igkv8-30, Supt3, Jchain, Nherf4, Asl, Ighm, Myh3, Prune2, Nmrk2, Casp4, 4833417J20Rik, Commd1, Mybpc1,
Irx5, Ppp1r27, Vac14, Ahnak2, Igtp, Myom3, Amy2a4, Myo5a, Krt5, Cfap36, Arhgap44, Slc23a3, Tmem37, Rrad

Down-regulated or lower (310):
1110002E22Rik, 1110059G02Rik, 2310015K22Rik, 2900057H02Rik, 3110045C21Rik, 5830408B19Rik, 6720407P12Rik, A030001D16Rik, A930018M24Rik, A930041H05Rik, Abi3bp, Ablim3, Acp5, Actc1, Acvr2b, Adamts2, Adamts3, Adig, Adipoq, AI317395, AI956758, Aldh1a7, Amer1, Angptl7, Aoc3,
Apbb2, Aplnr, Aqp1, Aqp4, Aqp7, Arhgap20, Arl6ip5, Armcx1, Arxes2, Atg9a, Auts2, AW112010, AW493563, B230337E12Rik, B3galnt1, Bank1, Barx2, Basp1, BB144871, BC030308, Bivm, Blnk, Btla, C1qtnf9, Ca14,
Cav3, Cbx6, Cc2d2a, Ccdc3, Ccdc85a, Ccnd2, Cd1d1, Cd34, Cdh11, Cdkn1b, Cdo1, Ces1f, Cfd, Chad, Chodl, Chst1, Chtf8, Cidec, Cilp2, Cited2, Clec11a, Clec2d, Clec3b, Col11a1, Col15a1,
Col1a1, Col1a2, Col22a1, Col3a1, Col4a1, Col4a2, Col5a2, Col6a1, Col6a2, Col8a2, Colec12, Comp, Crlf1, Ctla2b, Ctnnbip1, Cxcl13, Cxcr4, Cxxc5, Cyp2e1, Cyp39a1, D9Ertd306e, Ddit4, Ddx6, Dnmt3a, Dpp4,
Dpt, Dse, Dusp10, Dyrk2, E030016H06Rik, E430010N07Rik, Ecrg4, Efcab9, Enpep, Enpp5, Fbxl16, Fli1, Flrt2, Fmod, Fndc5, Frat1, Frat2, Frzb, Fstl1, Gbp7, Gdf10, Glb1l2, Glycam1, GM19773, Gm3893,
Gm5859, Gm7334, Gm9895, Gng10, Gpcpd1, Gpsm3, Gpx8, Grem2, H19, H3c15, Hacd1, Hbegf, Hdac9, Heph, Hmgn3, Homer1, Hoxd9, Hp, Hs3st5, Hsbp1l1, Hvcn1, Ifi27l2a, Ifit1, Igfbp6, Iglc3,
Iqgap2, Irs1, Itga1, Itga6, Itgbl1, Itih5, Itm2a, Itpripl2, Kazald1, Kcna5, Kcng4, Kcnu1, Kdelr1, Kera, Kmt5c, Lep, Lingo3, Lmnb1, Lmo4, LOC100504949, Lrg1, Lrrc38, Macir, Manba, Map3k5,
Marcks, Max, Mcf2l, Mdga1, Meak7, Megf10, Metrn, Mettl21e, Mfap4, Mfsd6, Mlf1, Mmd, Mn1, Mpst, Mpz, Mrtfa, Ms4a4b, Msrb1, Mtif2, Mup7, Myf5, Mylk2, Neurl1b, Nnat, Nnmt,
Nr1d1, Nrep, Nufip2, Nupr1, Ogn, Olfml3, Omd, Pabpc1, Pamr1, Pank3, Paqr4, Pcbp4, Pck1, Pcolce2, Pde3b, Pdgfa, Pdgfrb, Pdgfrl, Pdlim4, Peli2, Phex, Pi16, Pigt, Pip5k1a, Pkdcc,
Plet1os, Plin3, Pon1, Ppm1k, Prcc, Prex1, Prg4, Prkar2b, Prkg1, Prmt1, Ptgis, Ptx4, Pwwp3b, Pxdn, Pygl, Rab5c, Rasl11b, Reck, Retn, Rgma, Rian, Rps19, S100a8, S100a9, Scara3,
Scarb1, Sec14l5, Septin4, Serpinf1, Setd5, Sfrp2, Sfxn1, Sh3bp5, Sh3rf2, Six2, Slc16a3, Slc35c1, Slc36a2, Slc40a1, Slc4a2, Slc5a3, Slc60a2-ps1, Smc4, Smco4, Sparc, Spib, Spry1, Srrm2, Stac3, Sytl2,
Tbc1d10c, Tbx21, Tceal8, Tceanc, Tecta, Tent5a, Tfrc, Thbs1, Thbs2, Thra, Thy1, Tie1, Tm6sf1, Tmc7, Tmem117, Tmem178b, Tmem184b, Tnmd, Trim30a, Tspan12, U2af1, Ubald2, Ubtd2, Ugt8a, Vapb,
Vit, Vrk2, Wasf1, Wfdc21, Wif1, Wnt5a, Zfhx4, Zfp105, Zfp146, Zfp362
